Organism: Homo sapiens
Source: Harmonizome dataset LINCS L1000 CMAP CRISPR Knockout Consensus Signatures
Set type: gene perturbation
Association: gene-gene associations by differential expression of gene A following perturbation of gene B
Measurement: gene expression by L1000 assay

Increased expression (249):
GNAS, DNMT3A, S100A9, POSTN, ASPN, ZDHHC6, CALD1, S100A7, CEACAM6, MAP7, NFATC3, CXCL14, HOPX, ADGRF5, CTNND1, S100A8, CNN3, CXCL9, S100A2, PLS3, ALDH3A2, TPM4, MMP11, CHP1, LIMCH1,
COL10A1, SCD, LUM, PTTG1, RARRES2, KRT16, LOX, PI3, DSP, IMPA2, GCH1, PCP4, SPRR1B, TIMP3, ITGA6, PCLAF, MMP12, TOX3, FZD5, PTGIS, HPGD, CHKB, EPB41L4B, HACD1, ESRP1,
USP34, MTA1, PHF10, LMO3, CPE, KCNN2, CEACAM1, EGFL6, MTARC1, PCBP2, NDUFB6, PLN, TMEM158, COLEC12, NUSAP1, PMEL, CST6, LRRC15, MPO, SFTPD, MALL, INSM1, EPCAM, LGALS2, KIF20A,
NQO2, NT5DC2, GSTA4, PNN, GUCY1A1, HSP90AA1, PRELID3B, ALDH1B1, HLA-DMB, SRSF1, PODXL, MIS18BP1, AURKB, BANK1, ACTL6A, CCNB1IP1, H1-2, UXT, HPGDS, CIAO3, CAPZB, TMEM230, CCNB1, ADARB1, ESRP2,
DHFR, NARS2, GASK1B, OIP5, RAB25, SLCO4A1, CLDN6, S100A14, CCNA2, PCK1, ADI1, SKP2, LSS, TMEM126B, GPI, RAB32, LGR4, HINT1, PON3, ANP32A, HLA-DPA1, EHF, HSD17B6, C1orf116, RAB38,
PITX1, LRP5, CCL14, RALB, GAPDH, CTSK, SLC6A14, EML4, SFTPA2, NNT, MFAP5, UBE2G2, PTGER3, CEL, AQP3, LYPD3, SRSF10, ETS2, ATP8A1, AKT1, PSMD10, ANXA3, KRT6A, THY1, SCEL,
PDCD10, METTL3, SMC1A, IFRD2, TMEM204, COL5A1, RAB23, CTSV, ERG, HEBP2, KCNS3, PANK3, SLC25A1, NUAK1, VAMP7, ALDOA, ADH1B, PRDX4, MDM4, FAM162A, CNBP, GJA1, HNRNPF, KIDINS220, TRPV6,
EVL, ACYP1, TARDBP, MEX3D, PRMT2, UTRN, LGR5, SLC25A6, SUMO3, SPRR1A, PTMS, TMSB15A, CCL19, ST6GALNAC5, NXN, ATP5PF, CPA3, SEMA4A, CXCL13, GTF2A2, TYMS, SRP9, CHGB, SERBP1, MS4A6A,
TRIB2, TZMP1, TMPRSS2, MYCN, HOOK2, MTUS1, TSPAN6, BCL11B, RCN2, FABP1, CDKN3, OTUD3, CXADR, EXOC5, HSPG2, RSRC1, RANBP1, ITGB3BP, CS, CLEC7A, ESD, HPRT1, CDK2AP1, EIF2S3, SPARC,
HSD11B2, SUCLG1, PPA1, GNAO1, CDC20, DLG1, HLA-DQB2, NELL2, CHGA, FAM30A, RAPSN, DSC2, NCK1, PKM, NEAT1, PLPP1, PRDX3, GLS2, ACTA2, ALPL, TRMT11, ABCG1, GGH, CLNS1A

Decreased expression (250):
TM9SF3, MX1, IFI27, IFI6, CLU, ISG15, IFIT1, CNOT4, NOTCH2NLA, APOD, ALCAM, CYBA, MT1X, PIP, BST2, HERC6, CFH, IFI44L, MT1E, OXTR, PROM1, SCGB2A1, SLC30A1, MT1F, PTHLH,
RCAN1, AQP1, HSPA1A, IFIT3, MT1HL1, IRF9, WNT5A, SCG5, IFITM1, MT1M, SRPX, MYOF, EEF1A2, TNFAIP3, TIMP4, AZGP1, MATN2, ABCG2, AKAP12, PARP12, OAS2, HERC5, DHRS2, PLIN2, KLF10,
IRF7, FAM107A, TFPI2, KRT14, MT1H, G0S2, KCNJ16, STK10, NRIP3, UBE2L6, LTBP2, MDK, STC2, LGALS3, TGFA, CRYAB, BHLHE41, IFI44, ESR1, CXCL8, MT2A, KRT23, RAB29, PDCD4, NOTCH2,
SIRT3, CA12, DDX11, SLC16A4, MT1G, NEFH, TRIM22, SYNM, MAP1A, TATDN2, IER5, TCN1, VNN1, PLAUR, S100A11, PTN, CYP1B1, NPAS2, LY6E, MX2, SERPINE2, CFB, SCRG1, MAOB, ZFP36L2,
IFI16, PADI2, TFAP2C, TRIM8, NAV3, TNFRSF10B, SUCO, NTRK2, SYNGR3, NES, ZNF721, ASRGL1, SEMA5A, IL1R1, VWA5A, FCGBP, KAT2B, TKTL1, KLHL21, KYNU, NLGN4X, ADO, UST, SOX10, PDGFC,
HMGCS2, ANXA1, IGF2BP2, RUNX1, IL15, SLC7A11, PLSCR1, RAB11FIP1, ALOX15B, PTPRZ1, DEFB1, F3, ERAP1, TRPS1, DRC9, MYRF, ATF5, GALC, MAP4K4, CX3CR1, HSD11B1, NRCAM, UCP2, IGF2BP3, POPDC3,
GAD1, UGT2B28, DNMBP, PENK, EIF5B, AHNAK, CXCL5, PUF60, ADIRF, OGA, CTSD, NIBAN1, IFIT5, IFIH1, WFDC2, STEAP3, IGFBP6, TIMP1, ALDH1A1, PHLDA1, CRYBG1, TUBB2A, WBP1L, GRAMD1C, DNAJC6,
MKRN1, STAT1, BPGM, TNKS2, HAUS2, MFAP3L, SMAD3, PELI1, TOB2, RAPGEF2, LY75, OAS1, STK17A, TUFT1, DDX60, RARRES1, OPTN, ANO1, SLC35A2, SP100, IER3, RBM15, MGLL, PPP1R15A, PRRG1,
GSDME, ITGB3, SERTAD2, HBD, GSTP1, SLC26A2, NBR1, ELF1, SYT1, ADAT1, RETREG3, CFD, SLC12A2, COL9A3, EIF5A, TGFBR3, PSMB8, WWTR1, LGALS3BP, COBL, ACKR1, PDLIM4, ANXA2, SELE, MED13L,
BTG1, BICC1, CCND3, ADAMTS1, FXYD5, FEZ1, GSTM3, GNPTAB, PSAP, BBX, PTPRN2, TCF7, SPATA20, SALL1, BIN1, ABCB1, MR1, IRF2, HILPDA, SP110, TBC1D12, SERPINB2, FEM1C, DAPP1, HTRA1

Gene list: UNG
uracil-DNA glycosylase. This gene encodes one of several uracil-DNA glycosylases. One important function of uracil-DNA glycosylases is to prevent mutagenesis by eliminating uracil from DNA molecules by cleaving the N-glycosylic bond and initiating the base-excision repair (BER) pathway. Uracil bases occur from cytosine deamination or misincorporation of dUMP residues. Alternative promoter usage and splicing of this gene leads to two different isoforms: the mitochondrial UNG1 and the nuclear UNG2. The UNG2 term was used as a previous symbol for the CCNO gene (GeneID 10309), which has been confused with this gene, in the literature and some databases. [provided by RefSeq, Nov 2010] (NCBI Entrez Gene Database, 7374)
Link: https://ncbi.nlm.nih.gov/gene/7374
